Organism: Homo sapiens
Source: Enrichr library LINCS L1000 Chem Pert
Set type: genes differentially expressed after treatment with a drug or compound
Resource: https://clue.io/

Up-regulated or higher (97):
ABHD4, ARHGEF2, ASNS, ATF3, ATF4, CBS, CDK2AP2, CEBPG, CHAC1, CHORDC1, CLGN, COCH, COL5A2, CRELD2, CTH, DDIT3, DIO2, DNAJA1, DNAJB1, DNAJB4, DNAJB6, DNAJB9, DNTT, EIF2AK3, FKBP11,
GARS1, GCLM, GLRX, GNE, HERPUD1, HMGCS1, HMOX1, HSP90B1, HSPA13, HSPA5, HSPA6, HSPA8, HSPH1, HYOU1, IFRD1, IGHD, IGHM, IGKC, IGKV1-5, IGKV3-20, IGKV4-1, INHBE, JCHAIN, KDM5A, KIF14,
KLK11, KRT4, LIMCH1, LMO4, LRIF1, LRRC59, MANF, MAP1LC3B, ME1, MICB, MSLN, NANS, NEAT1, NPR3, NUCB2, PAPSS2, PDIA3, PDIA6, PHGDH, PIP, PMAIP1, PSAT1, PSPH, RAD9A, RPL37A,
SCGB2A2, SDF2L1, SEC13, SERPINH1, SHMT2, SLC1A4, SLC2A10, SLC31A1, SLC35B1, SLC7A11, SQSTM1, STC2, STIP1, TARS1, TGFBI, TRIB3, TXNRD1, UCHL1, UGDH, VTCN1, WARS1, XBP1

Down-regulated or lower (92):
FLRT2, PLN, TIPARP, RAB38, IER3, TUBB6, PLAT, LGALS3, MGP, SNAI2, AHR, CARD10, HEY1, RRS1, SPRY2, TFAP2A, AREG, SERPINB2, KCNS3, MYC, TACSTD2, SRPX, PHLDA2, TGFBR3, ZFP36L2,
EREG, SDC4, DKK3, MGLL, TMEM176B, POSTN, SCG2, JAG1, HOXA5, POLR1C, S100A8, ZDHHC6, FILIP1L, MYH11, GOLGA8A, WEE1, ZFP36L1, F13A1, ADH1B, ALDH1A3, SPARC, AHNAK, DUSP4, MOXD1, TPM2,
AHNAK2, EMP1, SGK1, NFKBIA, CTSC, ENPP2, CAT, TNIK, GPNMB, PHLDA1, HES1, GPR183, SERPINE1, HMGA2, EGR2, TNC, NID1, IGFBP7, SOX4, ESRP2, LGALS1, CEBPD, DUSP6, LUM, HOXA10,
CAMK2N1, TGFBR2, RGS1, GAS1, KYNU, ADRB2, SEMA3C, ACTG2, IFITM3, GLUL, CHST2, DKK1, SORL1, F3, FEZ1, DMD, AMIGO2

Gene list: LJP005 MCF10A 3H-radicicol-10
